Organism: Homo sapiens
Source: Harmonizome dataset LINCS L1000 CMAP Chemical Perturbation Consensus Signatures
Set type: small molecule perturbation
Association: gene-small molecule associations by differential expression of gene following small molecule perturbation
Measurement: gene expression by L1000 assay

Increased expression (228):
ARGLU1, ZBTB1, CRBN, TEFM, ZBTB35, PAIP1, PCLAF, CAPN7, ANKRD49, MSH3, SDHD, DCTN4, FZD6, CLDND1, RNGTT, MOSPD2, MATR3, NDUFAF4, HDGFL3, PRPSAP2, CLK4, CDKL3, CD58, WDR48, ABHD17B,
LCP2, COMMD10, MYO7A, CLIP1, SNTB1, PLA2G4A, RABGGTB, PCNP, MORC4, RPL23AP32, CD53, RFTN1, PCDHGB5, DNAJC24, HLA-F-AS1, ARMC1, RGS1, PTPRM, SCP2, FGA, RAB23, DNAAF2, SUCLG2, VPS13A, ABCA1,
CANX, RNF128, HIF1A, XPOT, CDYL, TXNDC15, DARS2, PIGC, OGT, CD34, MRPL42, RAB3GAP2, SKP1, PFDN1, SDHAF3, MAN2A1, PSMD10, TASOR, AP5M1, SLC4A4, METTL3, SNX24, RPE, TMEM260, OGG1,
CNN3, MELK, DELE1, ZBTB38, DHFR, ZNF271P, OSBPL1A, NSA2, NNT, FAIM, APOC1, SLCO2B1, MAPKAPK5, AKAP8, TMEM267, RXYLT1, SNCAIP, GLRB, ME1, ERCC4, GSTCD, RWDD3, PUM2, HIKESHI, MTRF1,
TMEM100, TMEM126B, MED17, HOPX, WAC, INTS13, TSPAN12, DCTN6, ZMYND11, PTCD3, LAIR2, LARS1, PRPF39, DPP4, FN1, PRDX3, STRN3, RHOH, CREBZF, CCKAR, RGS5, HEATR3, SKAP1, EEA1, ITFG1,
MED21, MLLT11, DYNC1LI2, RNF14, MEX3C, ARHGDIB, MINDY3, DCHS1, ZFR, TAAR3P, TASOR2, IGFBP7, RPS17, SNRPD1, MRPL34, HNRNPK, UBE2D2, REXO2, KIF5B, TAF9, PURA, LIMD1, CZIB, TEK, SLC25A40,
CD3G, RBM19, APEX1, CD69, ZNF22, SLC26A2, MPDZ, WWOX, CREM, GTF2A2, CHMP5, SREK1, CRYBG3, UGGT2, ATP5F1C, CD80, TBC1D19, RUFY3, KCNJ8, SATB1, ZCCHC4, TSPAN6, HELZ, YAF2, ZNF665,
PDSS1, ACYP1, CHRNA9, BAALC, WASHC5, TTC33, ZNF277, H2AC25, MRPL3, UQCRC2, PIGN, SLC41A3, ZNF12, UBE2B, SCCPDH, FOXF1, EIF3H, WIPF1, METTL17, TUBGCP4, MRPS28, EIF3M, FYN, HOXA10, NME7,
UIMC1, PDE4D, TOX, GREM1, RCBTB2, GPHN, MRPS30, FGG, NFKB1, KRIT1, XRCC4, HES1, NPY6RP, NOL8, TMEM230, ARHGAP15, TRAF1, NTAQ1, POLI, EEF1E1, ARFGEF2, ACADM, CHD9, HSPA9, CEBPD,
FNDC3A, PPM1A, SAMD4A

Decreased expression (236):
EEF1A2 ATOSB GRK3 HIF1AN CKMT2 PELP1 TFPT PHKG2 EFHD1 CDK16 BSN GOLGA3 AMPD2 IGLL1 PREB NADK PLXNB2 MNMIP1 LMAN2L SRF DUSP26 ARFGAP2 SCARB1 MFN2 ADRB2
GPATCH1 SLC2A6 KIF3C S100A5 AARSD1 CNKSR2 CELSR3 AP2A2 FXYD7 CEP131 ZBTB48 KIF22 SPATA2L TOR3A TTC39A ADCY2 PSMD13 ANKRD27 TSSK1B DLGAP5 CYB5R3 MGAT1 SLC17A7 PIP5K1C HPCAL4
RPA2 GNAZ C1orf35 YKT6 FGFR3 CPSF4 PPP1R7 SIDT2 PAK4 EIF2B4 CCDC22 PCDHGB4 WDR62 XPNPEP1 SCUBE2 PRR13 HDLBP RNF2 GPKOW FBXO42 PLA2G15 RNF25 AEBP1 FGR PICK1
DRAP1 LRCH4 RBM15 DCTN1 MAP4K2 LRP3 NRXN2 KCNH1 CD300C UBA1 IQCE PRSS50 HLX INTS1 GYS1 TALDO1 DPYSL4 TCL1B ATP6V0B EHBP1L1 KIF2C RS1 TUBGCP2 CLIC3 PIK3CB
DPF1 PDLIM7 HPS4 AREG PLPPR2 CACNG4 SAE1 RECQL4 HK3 SIPA1 SART1 NIT1 PACSIN2 XAB2 MEGF6 AP2M1 EGR4 SLCO5A1 FLII NRGN CRY2 PRPF6 SUN2 SF3B2 MATN3
NUDC PLXND1 TCL6 COMP ALAS2 BCORL1 ARHGAP33 ARMH3 GBF1 POLR2A TBCD HSPB3 PSMD2 KIF1A SPECC1L EDC4 KIAA0319 ALAS1 ARHGEF4 FAM168B H1-2 HCK PACS1 WBP1L IRF3
ZER1 WDR13 RETREG3 IFT122 GMPR CHMP1A TAX1BP3 ARF5 STK38 KCND1 MMP3 TOM1 CDC25A PNPLA2 PLAAT1 TFE3 SBF1 B4GALT2 TPD52L2 CTSD GSTM3 JAG2 CDK5R2 DGS2 SF3B3
TSPAN9 PANK2 RRBP1 ASB6 MIS18BP1 CASS4 EIF3B RAB15 MMP13 CCDC9 PLPPR3 FOSB NCDN CPTP PTPRU RBM42 GAPDHS PTTG1IP PNPLA6 COLGALT1 PRR14L FKBP1B LZTS1 PPP1R17 MKRN1
GPC1 NACAD CBX7 CACNA1I HROB NCF1C CHD3 WRAP53 DCAF11 ICAM5 CBFA2T3 CYB5R1 MB PIMREG SSTR4 KCNJ4 LIMS2 TCF25 EHD1 KIAA0930 NCKIPSD TMEM127 PSEN2 C1orf159 MPPED1
COASY RNF41 IGFBP2 CEBPA CHERP ZMIZ2 SMG6 MYOM1 APMAP DGKZ SLC29A3

Gene list: BRD-K86208187
